Organism: Homo sapiens
Source: Harmonizome dataset Tahoe Therapeutics Tahoe 100M Perturbation Atlas
Set type: drug perturbation
Association: gene-drug perturbation associations by differential expression of gene following drug perturbation
Measurement: gene expression by RNA-seq

Increased expression (100):
NAMPT, VGF, KMT2E, PDE4D, FN1, HSP90B1, GOLGA4, RBPJ, HELZ, DST, IFIT2, TRIO, PTK2, NDRG1, NBAS, ROBO1, SEC63, PDE10A, SETD5, LUC7L3, CALR, HIF1A, NKTR, NFKBIA, HSP90AB1,
CDC73, RTN4, TFG, PLEKHA1, COL5A2, PCCA, MYOF, PNISR, CTNNB1, HSPA5, IMMP2L, PRELID2, RNF24, PHF21A, NAV2, DYRK1A, SLC2A3, SERPINE2, P4HB, MYH9, KDM4C, FYN, ANXA5, TPR, ADAM17,
PJA2, AHCTF1, PSD3, PPFIBP1, PCBP3, MAP4K4, CANX, ZC3HAV1, NUCKS1, NFIA, AZIN1, MYCBP2, ZCCHC7, AKAP9, GAPDH, ESYT2, MBNL2, COPA, TBL1XR1, RYBP, ITSN1, NGLY1, TBC1D22A, ATP11B, ANKRD17,
HNRNPA2B1, NAP1L1, SPAG9, APLP2, TAF1D, SBF2, XRN1, NBEAL1, FMN1, CXCL8, ATP11A, ARID2, UBQLN1, UHMK1, ATP13A3, MNAT1, DNAJC5, SEC24A, CSNK2A2, CD109, COLEC11, ASCC3, PPP1R15A, USP48, CFDP1

Decreased expression (100):
- LMO7 (LIM domain 7)
- ITGA2 (integrin subunit alpha 2)
- LAMB3 (laminin subunit beta 3)
- SEMA3C (semaphorin 3C)
- ATOSA (atos homolog A)
- SAMD4A (sterile alpha motif domain containing 4A)
- BACE2 (beta-secretase 2)
- ATP2C2 (ATPase secretory pathway Ca2+ transporting 2)
- CEMIP (cell migration inducing hyaluronidase 1)
- MAML3 (mastermind like transcriptional coactivator 3)
- TXNRD1 (thioredoxin reductase 1)
- SVIL (supervillin)
- ERO1A (endoplasmic reticulum oxidoreductase 1 alpha)
- ABHD17C (abhydrolase domain containing 17C, depalmitoylase)
- SLC7A2 (solute carrier family 7 member 2)
- RBM47 (RNA binding motif protein 47)
- MUC16 (mucin 16, cell surface associated)
- PARD3 (par-3 family cell polarity regulator)
- CAPN2 (calpain 2)
- KATNBL1 (katanin regulatory subunit B1 like 1)
- IGF1R (insulin like growth factor 1 receptor)
- EZR (ezrin)
- HMGA2 (high mobility group AT-hook 2)
- HERC4 (HECT and RLD domain containing E3 ubiquitin protein ligase 4)
- SLC38A1 (solute carrier family 38 member 1)
- CSNK1A1 (casein kinase 1 alpha 1)
- AKAP12 (A-kinase anchoring protein 12)
- DOCK5 (dedicator of cytokinesis 5)
- NCOA2 (nuclear receptor coactivator 2)
- TJP1 (tight junction protein 1)
- CD55 (CD55 molecule (Cromer blood group))
- SLC12A6 (solute carrier family 12 member 6)
- CPEB4 (cytoplasmic polyadenylation element binding protein 4)
- GULP1 (GULP PTB domain containing engulfment adaptor 1)
- PPP2R2C (protein phosphatase 2 regulatory subunit Bgamma)
- DSCAM (DS cell adhesion molecule)
- JMJD1C (jumonji domain containing 1C)
- AHNAK (AHNAK nucleoprotein)
- KCNH8 (potassium voltage-gated channel subfamily H member 8)
- ZNF638 (zinc finger protein 638)
- SOS1 (SOS Ras/Rac guanine nucleotide exchange factor 1)
- CLIP1 (CAP-Gly domain containing linker protein 1)
- SMURF1 (SMAD specific E3 ubiquitin protein ligase 1)
- MAN2A1 (mannosidase alpha class 2A member 1)
- AGAP1 (ArfGAP with GTPase domain, ankyrin repeat and PH domain 1)
- CYP3A5 (cytochrome P450 family 3 subfamily A member 5)
- STC1 (stanniocalcin 1)
- FOXP1 (forkhead box P1)
- MACC1 (MET transcriptional regulator MACC1)
- MTUS1 (microtubule associated scaffold protein 1)
- TPT1 (tumor protein, translationally-controlled 1)
- BZW1 (basic leucine zipper and W2 domains 1)
- SAMD12 (sterile alpha motif domain containing 12)
- GRB10 (growth factor receptor bound protein 10)
- ANTXR2 (ANTXR cell adhesion molecule 2)
- CMIP (c-Maf inducing protein)
- NT5C2 (5'-nucleotidase, cytosolic II)
- TNRC18 (trinucleotide repeat containing 18)
- P4HA1 (prolyl 4-hydroxylase subunit alpha 1)
- TXNIP (thioredoxin interacting protein)
- ASH1L (ASH1 like histone lysine methyltransferase)
- INPP4B (inositol polyphosphate-4-phosphatase type II B)
- DDX17 (DEAD-box helicase 17)
- LAMC2 (laminin subunit gamma 2)
- QSOX1 (quiescin sulfhydryl oxidase 1)
- AHNAK2 (AHNAK nucleoprotein 2)
- PITPNC1 (phosphatidylinositol transfer protein cytoplasmic 1)
- MAML2 (mastermind like transcriptional coactivator 2)
- MGAT5 (alpha-1,6-mannosylglycoprotein 6-beta-N-acetylglucosaminyltransferase)
- ERBIN (erbb2 interacting protein)
- KLF6 (KLF transcription factor 6)
- ZNF207 (zinc finger protein 207)
- LGALS3 (galectin 3)
- SYNE2 (spectrin repeat containing nuclear envelope protein 2)
- KIF13B (kinesin family member 13B)
- TUSC3 (tumor suppressor candidate 3)
- PTPRK (protein tyrosine phosphatase receptor type K)
- LIMCH1 (LIM and calponin homology domains 1)
- ITGB4 (integrin subunit beta 4)
- DIAPH1 (diaphanous related formin 1)
- CDK13 (cyclin dependent kinase 13)
- AKAP13 (A-kinase anchoring protein 13)
- TBL1X (transducin beta like 1 X-linked)
- PRKCA (protein kinase C alpha)
- SIK3 (SIK family kinase 3)
- EGFR (epidermal growth factor receptor)
- MBD5 (methyl-CpG binding domain protein 5)
- FOXO1 (forkhead box O1)
- CCNI (cyclin I)
- MCL1 (MCL1 apoptosis regulator, BCL2 family member)
- TMSB10 (thymosin beta 10)
- HPCAL1 (hippocalcin like 1)
- ETV6 (ETS variant transcription factor 6)
- NCOR2 (nuclear receptor corepressor 2)
- NR3C1 (nuclear receptor subfamily 3 group C member 1)
- MCU (mitochondrial calcium uniporter)
- HECTD1 (HECT domain E3 ubiquitin protein ligase 1)
- MAFK (MAF bZIP transcription factor K)
- BPTF (bromodomain PHD finger transcription factor)
- RALGPS2 (Ral GEF with PH domain and SH3 binding motif 2)

Set: Sildenafil_NCI-H2122
Sildenafil perturbation in NCI-H2122 cell line (Tahoe Therapeutics)
